Organism: Homo sapiens
Source: Enrichr library RNAseq Automatic GEO Signatures Human
Set type: genes differentially expressed between conditions of a GEO RNA-seq study

Up-regulated or higher (250):
ABCD2, ABI3, ACADM, ACCS, ACTB, ADAM23, ADAR, ADCY3, AFDN, AICDA, ALPK2, AMOT, ANXA6, APBB1IP, APOBEC3C, APOL1, APOL3, ARHGAP18, ARHGAP21, ARHGAP30, ARHGEF12, ARID3B, ARMCX2, B4GALT1, BATF,
BCAS4, BLNK, BST2, CARD11, CCDC69, CCDC74A, CCDC74B, CD52, CD53, CD74, CD79A, CD79B, CH17-212P11.4, CIITA, CLSTN3, CORO1C, CPNE3, CPNE8, CRTC3, CRYZ, CTNNA1, CTSH, CXCL10, CXXC4, DBI,
DDHD1, DNMBP, DOCK10, DPP4, DSE, DST, EDA2R, EHD4, EIF2AK2, ENTPD1, EPB41L2, EPHB1, ERAP1, ETS1, EVC, FADS2, FCER2, FCMR, FLOT1, FNBP1, FSCN1, FTH1, FUT8, FYN, GAS2,
GATM, GFPT1, GIMAP6, GPR55, GRAMD2B, GRAP2, HEG1, HERC5, HK1, HLA-A, HLA-DMA, HLA-DOB, HLA-DPA1, HLA-DRA, HLA-DRB3, HOXB3, HOXB4, HSPB1, HTT, HVCN1, ID3, IDS, IFI16, IFI30, IFI35,
IFI44, IFIT3, IFITM2, IGHG1, IGHG3, IGHG4, IGHV1-2, IGKC, IGKV4-1, IKZF2, IKZF3, IL21R, IL24, IL2RB, IRF4, IRF7, IRF9, ISG15, ITPRIPL1, IVL, JAKMIP1, KCND2, KCNN3, KIAA1549L, KIF1C,
KIF21A, KLF12, KYNU, LGALS1, LHFPL2, LILRB1, LIMK1, LPIN1, LPXN, LRP10, LTA, LTB, LY86, MAGED1, MAP3K5, MAP4K1, MAP9, MEF2C, MFSD6, MICAL1, MIER2, MOV10, MS4A1, MSC, MTA3,
MVP, MX1, NAGK, NCF1, NCOA3, NPNT, NT5DC1, NT5E, OAS1, OAS2, PACS1, PAX5, PCK2, PDE4A, PFKM, PIK3R6, PIP4K2A, PKIA, PLCG2, PLCL2, PLEKHG2, PLXNB2, PNOC, POU2AF1, PPP1R16B,
PRDX2, PRKCB, PRSS21, PSIP1, PSMB9, PTMS, RABGAP1L, RAPGEF5, RASA1, RASAL3, RASGRP3, RBM47, RCSD1, RDH11, RFTN1, RGS16, RHBDF2, RNF213, RP11-294C11.5, RPL22L1, RUBCN, SAMD9L, SASH3, SCRN1, SEC14L1,
SEL1L3, SEPTIN9, SHFL, SIPA1L1, SIT1, SLC18B1, SLC1A1, SLC25A23, SLC2A6, SLC7A7, SLC9A7, SMIM14, SNX25, SP100, SP110, SPATS2, STARD4, STAT1, STAT2, SUSD6, TAP1, TBC1D27P, TBX21, TCEAL1, TCF4,
TLE5, TMEM243, TMSB10, TMSB4X, TNFRSF13B, TNFRSF8, TNFSF11, TP63, TPM4, TRIM22, TRIM69, TRPV2, TSPAN33, TSPYL5, TYK2, UBE2L6, VOPP1, VPREB3, WSB2, XAF1, ZBED10P, ZBTB38, ZFAT, ZNF608, ZNF827

Down-regulated or lower (249):
ABCA2, ABCB10, ACTN1, ADAM15, ADGRG3, AIF1, AL589743.1, ALDH3B1, ALOX5AP, ALS2, AMPD3, ANKRD27, ANKRD55, ANO7, ANPEP, APLP2, APP, ARHGAP23, ARHGEF6, ARMH1, ASRGL1, ATP2B4, ATRN, BAHCC1, BPI,
CACNA2D3, CAMK1, CAMKK2, CARD9, CAT, CD24, CD300LF, CD302, CD33, CD4, CEACAM8, CEBPD, CEBPE, CERS2, CHID1, CITED2, CLCN7, CLEC12A, CLEC5A, CLNS1A, CMTM7, COLGALT1, COQ8A, CORO2A, CPD,
CPNE2, CPT1A, CREG1, CSF3R, CST7, CTBP2, CTDP1, CTSA, CTSD, CTSG, DACH1, DEFA1, DEFA1B, DEFA3, DGKZ, DOCK5, DOP1B, DUXAP9, EBF3, ELANE, EMB, ENTPD7, ERLIN1, ERMP1, FAR2,
FES, FNDC3B, FRAT2, FRY, FTL, FUT4, FUT7, FYB1, GAL, GALNT1, GAPT, GATA2, GCA, GFI1, GLUL, GNB4, GOLGA8N, GPD1L, GPR27, GRAMD4, GRB10, GRK2, GTF3C5, GUSB, HDAC4,
HSD17B11, IGF1R, IGF2BP1, IGFBP7, IGLL1, IGSF10, IL17RA, IMPACT, IPO7, IRAK3, IRX3, ITM2B, KBTBD11, KCTD15, KIAA0930, KIT, LAIR1, LAMP2, LARS1, LGALS12, LIN7A, LONRF3, LPCAT2, LRP3, LRPAP1,
LST1, LYL1, LYST, LYZ, MAFK, MAP4K4, MAPKAPK3, MAZ, MBTPS1, MCU, MFSD1, MGST1, MICALL2, MIS18BP1, MLC1, MLXIP, MMP2, MPO, MRC2, MROH6, MS4A3, MSRB3, MTSS2, MTURN, MYADM,
MYB, MYC, MYO1F, NARS1, NBPF19, NCF4, NCOA4, NCR3LG1, NDFIP1, NIPSNAP3A, NTSR1, NUCB2, NXF3, NXT2, ORM1, OSBPL1A, OSBPL5, P2RY2, P4HB, PADI4, PDPR, PEG3, PELI2, PIGN, PIGT,
PIK3CG, PLAC8, PLCB2, PLPPR3, PODXL2, PRAM1, PRAME, PRKCA, PROK2, PRRT4, PRSS57, PRTN3, PSTPIP2, PTGR3, PTPN7, PXK, PYGL, QSOX1, QTGAL, RAB32, RAB7B, RALGAPA2, RASGRP2, RASSF2, RCOR1,
RET, RETN, RNF130, RNF24, RP11-872D17.8, S100A11, S100A8, S100A9, S100P, SERPINB1, SERPINB10, SESN3, SGK3, SLA, SLC25A37, SLC29A1, SLC43A1, SLC8B1, SLFN11, SLPI, SNTB1, SPART, SPI1, SPRY2, ST3GAL4,
SYNGR1, TAGAP, TENT5A, TENT5C, THRA, TKT, TLE4, TNRC18, TOP1MT, TP53BP2, TRGC2, TRIB1, TRIM24, TRPM2, TSPAN32, TSPO, TSPOAP1, UNC5B, USP20, VAMP8, VAT1, VIT, ZDHHC2, ZFP36L2

Gene set: Multiplex Accessibility Combinatorial Indexing GSE68102 1
Study: GSE68102
